racecadotril-2774
Homo sapiens, Harmonizome dataset CMAP Signatures of Differentially Expressed Genes for Small Molecules

Set type: small molecule perturbation
Association: gene-small molecule associations by differential expression of gene following small molecule perturbation
Measurement: gene expression by microarray

Increased expression (99):
GUCY2D, IL11, SLC39A7, CATSPERZ, IL1B, MID1, HLA-F, LAMB1, PMS2P2, ANKRD12, WDR1, COL13A1, LAT2, HIRA, RHOH, BAX, FBXO21, KCNN1, NUP188, MIOS, CYP2E1, TRADD, HCAR3, PLXNC1, ATP10A,
CCDC71, NCR2, CES3, HOMER3, GMPR, XDH, EMSY, MUC5AC, SLC35G2, GSDMD, CSTF2T, LMNB1, USB1, RGS14, B9D2, THBS3, LRRC14, IFT54, ZSWIM1, APOBEC3G, KRT6B, GPER1, LRRC23, ITGA3, TCF7L2,
RNF39, TM2D1, TNFRSF13B, PPFIA3, CCL5, IDS, OLFML2A, CDON, STMN1, COL5A1, RND1, FEZ1, PIP5K1A, ORAI2, KRT19P2, CCDC69, EXOSC1, MX1, GSK3A, LRRC37BP1, AP1S1, HNRNPA3P1, P3H1, EPM2A, RGS10,
FCGR2C, SOX5, SLC67A1-AS, DSC2, PHLDB1, SLC15A1, PPM1A, HOXB7, PCDHGA8, QPCTL, TTC39A, RIMS3, RALGPS2, BAZ1B, ARVCF, MYCL, SPTBN5, OR1D2, FRMD4A, NFKBIB, PPP3R1, EFEMP2, SLPI, CDH6

Decreased expression (98):
- ACTL8 (actin like 8)
- GLI3 (GLI family zinc finger 3)
- ERMAP (erythroblast membrane associated protein (Scianna blood group))
- FKBP10 (FKBP prolyl isomerase 10)
- CASP3 (caspase 3)
- HOXC11 (homeobox C11)
- VAX2 (ventral anterior homeobox 2)
- HMG20A (high mobility group 20A)
- ZNF639 (zinc finger protein 639)
- NTF3 (neurotrophin 3)
- CRY2 (cryptochrome circadian regulator 2)
- HSPA2 (heat shock protein family A (Hsp70) member 2)
- FAM76A (family with sequence similarity 76 member A)
- TRAPPC14 (trafficking protein particle complex subunit 14)
- GIT1 (GIT ArfGAP 1)
- SCML2 (Scm polycomb group protein like 2)
- GSTA4 (glutathione S-transferase alpha 4)
- DNM3 (dynamin 3)
- DNAJA4 (DnaJ heat shock protein family (Hsp40) member A4)
- USP19 (ubiquitin specific peptidase 19)
- CD53 (CD53 molecule)
- TSPYL2 (TSPY like 2)
- RNF2 (ring finger protein 2)
- ZNF428 (zinc finger protein 428)
- MPP3 (MAGUK p55 scaffold protein 3)
- DGAT1 (diacylglycerol O-acyltransferase 1)
- PLXNA3 (plexin A3)
- CHKB (choline kinase beta)
- CAMK1D (calcium/calmodulin dependent protein kinase ID)
- RPAP1 (RNA polymerase II associated protein 1)
- NCALD (neurocalcin delta)
- VLDLR (very low density lipoprotein receptor)
- MAP3K2 (mitogen-activated protein kinase kinase kinase 2)
- PLCD1 (phospholipase C delta 1)
- GLB1L (galactosidase beta 1 like)
- TUT1 (terminal uridylyl transferase 1, U6 snRNA-specific)
- ARSB (arylsulfatase B)
- ASAP1-IT1 (ASAP1 intronic transcript 1)
- CBX8 (chromobox 8)
- XYLT2 (xylosyltransferase 2)
- BCL7B (BAF chromatin remodeling complex subunit BCL7B)
- ZNF282 (zinc finger protein 282)
- TESK2 (testis associated actin remodelling kinase 2)
- PMEL (premelanosome protein)
- HP1BP3 (heterochromatin protein 1 binding protein 3)
- C1orf54 (chromosome 1 open reading frame 54)
- PITPNM1 (phosphatidylinositol transfer protein membrane associated 1)
- CEACAM4 (CEA cell adhesion molecule 4)
- VEZT (vezatin, adherens junctions transmembrane protein)
- COTL1 (coactosin like F-actin binding protein 1)
- STON1 (stonin 1)
- CUZD1 (CUB and zona pellucida like domains 1)
- CCP110 (centriolar coiled-coil protein 110)
- PCOTH (prostate and testis expressed opposite C1QTNF9B and MIPEP)
- LAMB3 (laminin subunit beta 3)
- GPR27 (G protein-coupled receptor 27)
- RIPK1 (receptor interacting serine/threonine kinase 1)
- KRI1 (KRI1 homolog)
- ZSCAN31 (zinc finger and SCAN domain containing 31)
- MXD3 (MAX dimerization protein 3)
- CLDND1 (claudin domain containing 1)
- B3GALT4 (beta-1,3-galactosyltransferase 4)
- POLR1F (RNA polymerase I subunit F)
- ZNF862 (zinc finger protein 862)
- GABRB2 (gamma-aminobutyric acid type A receptor subunit beta2)
- RPAP2 (RNA polymerase II associated protein 2)
- IKZF5 (IKAROS family zinc finger 5)
- CNNM1 (cyclin and CBS domain divalent metal cation transport mediator 1)
- TIMM10B (translocase of inner mitochondrial membrane 10B)
- DGCR11 (DiGeorge syndrome critical region gene 11)
- FOXI1 (forkhead box I1)
- FBRS (fibrosin)
- CACNA2D2 (calcium voltage-gated channel auxiliary subunit alpha2delta 2)
- KANSL1L (KAT8 regulatory NSL complex subunit 1 like)
- COL4A5 (collagen type IV alpha 5 chain)
- SCRN3 (secernin 3)
- SLC22A14 (solute carrier family 22 member 14)
- ETNK2 (ethanolamine kinase 2)
- TTC23 (tetratricopeptide repeat domain 23)
- INKA2 (inka box actin regulator 2)
- SLC22A4 (solute carrier family 22 member 4)
- CLSPN (claspin)
- KLHL25 (kelch like family member 25)
- ZDHHC11 (zDHHC palmitoyltransferase 11)
- RLN1 (relaxin 1)
- SOX3 (SRY-box transcription factor 3)
- LOC390998
- WDR25 (WD repeat domain 25)
- SLIT2 (slit guidance ligand 2)
- PARPBP (PARP1 binding protein)
- ZNF747 (zinc finger protein 747)
- ZNF532 (zinc finger protein 532)
- ADPRM (ADP-ribose/CDP-alcohol diphosphatase, manganese dependent)
- IRF7 (interferon regulatory factor 7)
- IFIT5 (interferon induced protein with tetratricopeptide repeats 5)
- TSPAN5 (tetraspanin 5)
- CHM (CHM Rab escort protein)
- ALDH1A3 (aldehyde dehydrogenase 1 family member A3)
